Gene set: Canagliflozin_NCI-H1573
Species: Homo sapiens
Database: Harmonizome dataset Tahoe Therapeutics Tahoe 100M Perturbation Atlas
Description: Canagliflozin perturbation in NCI-H1573 cell line (Tahoe Therapeutics)
Set type: drug perturbation
Association: gene-drug perturbation associations by differential expression of gene following drug perturbation
Measurement: gene expression by RNA-seq

Increased expression (100):
- TMSB10 (thymosin beta 10)
- ANKRD10 (ankyrin repeat domain 10)
- KCNMA1 (potassium calcium-activated channel subfamily M alpha 1)
- SMAD3 (SMAD family member 3)
- FNDC3B (fibronectin type III domain containing 3B)
- RPL37A (ribosomal protein L37a)
- RPS3 (ribosomal protein S3)
- TPT1 (tumor protein, translationally-controlled 1)
- ABTB2 (ankyrin repeat and BTB domain containing 2)
- CEMIP (cell migration inducing hyaluronidase 1)
- PTPRM (protein tyrosine phosphatase receptor type M)
- MCL1 (MCL1 apoptosis regulator, BCL2 family member)
- VOPP1 (VOPP1 WW domain binding protein)
- PITPNC1 (phosphatidylinositol transfer protein cytoplasmic 1)
- RPS25 (ribosomal protein S25)
- PDE4D (phosphodiesterase 4D)
- RPS12 (ribosomal protein S12)
- IMMP2L (inner mitochondrial membrane peptidase subunit 2)
- TANC2 (tetratricopeptide repeat, ankyrin repeat and coiled-coil containing 2)
- RPL35A (ribosomal protein L35a)
- SLC38A1 (solute carrier family 38 member 1)
- AP1S3 (adaptor related protein complex 1 subunit sigma 3)
- B2M (beta-2-microglobulin)
- PDE8A (phosphodiesterase 8A)
- RPL11 (ribosomal protein L11)
- NFKB1 (nuclear factor kappa B subunit 1)
- GRAMD1B (GRAM domain containing 1B)
- SEC61G (SEC61 translocon subunit gamma)
- DENND4A (DENN domain containing 4A)
- RPS29 (ribosomal protein S29)
- MACF1 (microtubule actin crosslinking factor 1)
- NUP58 (nucleoporin 58)
- RPS27A (ribosomal protein S27a)
- NAMPT (nicotinamide phosphoribosyltransferase)
- RPS6 (ribosomal protein S6)
- HERC4 (HECT and RLD domain containing E3 ubiquitin protein ligase 4)
- AKAP12 (A-kinase anchoring protein 12)
- NRIP1 (nuclear receptor interacting protein 1)
- RPL37 (ribosomal protein L37)
- ENO1 (enolase 1)
- RPS17 (ribosomal protein S17)
- MYO5B (myosin VB)
- PTMA (prothymosin alpha)
- GPC6 (glypican 6)
- HOOK2 (hook microtubule tethering protein 2)
- PHLDB2 (pleckstrin homology like domain family B member 2)
- RAD51B (RAD51 paralog B)
- THSD4 (thrombospondin type 1 domain containing 4)
- KDM6A (lysine demethylase 6A)
- UVRAG (UV radiation resistance associated)
- ATP13A3 (ATPase 13A3)
- RPS24 (ribosomal protein S24)
- ZNF292 (zinc finger protein 292)
- HIVEP2 (HIVEP zinc finger 2)
- CAPZA2 (capping actin protein of muscle Z-line subunit alpha 2)
- RPS19 (ribosomal protein S19)
- PGK1 (phosphoglycerate kinase 1)
- WSB1 (WD repeat and SOCS box containing 1)
- RPL36 (ribosomal protein L36)
- RPLP2 (ribosomal protein lateral stalk subunit P2)
- RPL31 (ribosomal protein L31)
- RNF145 (ring finger protein 145)
- DOCK4 (dedicator of cytokinesis 4)
- CDKN2A (cyclin dependent kinase inhibitor 2A)
- SMURF1 (SMAD specific E3 ubiquitin protein ligase 1)
- RPL23 (ribosomal protein L23)
- RPS23 (ribosomal protein S23)
- LRP1B (LDL receptor related protein 1B)
- RPL7 (ribosomal protein L7)
- TOP1 (DNA topoisomerase I)
- PPP1R15A (protein phosphatase 1 regulatory subunit 15A)
- MAP3K4 (mitogen-activated protein kinase kinase kinase 4)
- RPS13 (ribosomal protein S13)
- DHX15 (DEAH-box helicase 15)
- MYH9 (myosin heavy chain 9)
- SEMA4B (semaphorin 4B)
- RPS8 (ribosomal protein S8)
- HNRNPU (heterogeneous nuclear ribonucleoprotein U)
- RPL9 (ribosomal protein L9)
- RPL36A (ribosomal protein L36a)
- COX4I1 (cytochrome c oxidase subunit 4I1)
- RPL19 (ribosomal protein L19)
- ARMH4 (armadillo like helical domain containing 4)
- RPS27 (ribosomal protein S27)
- RPL17-C18orf32 (RPL17-C18orf32 readthrough)
- WAC (WW domain containing adaptor with coiled-coil)
- HSP90AA1 (heat shock protein 90 alpha family class A member 1)
- NOP58 (NOP58 ribonucleoprotein)
- NAP1L1 (nucleosome assembly protein 1 like 1)
- ADGRA3 (adhesion G protein-coupled receptor A3)
- PM20D1 (peptidase M20 domain containing 1)
- LANCL2 (LanC like glutathione S-transferase 2)
- HNRNPH1 (heterogeneous nuclear ribonucleoprotein H1)
- DDX5 (DEAD-box helicase 5)
- RPLP1 (ribosomal protein lateral stalk subunit P1)
- SLK (STE20 like kinase)
- CCNL1 (cyclin L1)
- ARHGAP26 (Rho GTPase activating protein 26)
- RPL7A (ribosomal protein L7a)
- RPL34 (ribosomal protein L34)

Decreased expression (100):
- EGFR (epidermal growth factor receptor)
- ERO1A (endoplasmic reticulum oxidoreductase 1 alpha)
- TXNRD1 (thioredoxin reductase 1)
- FTH1 (ferritin heavy chain 1)
- PHLDA1 (pleckstrin homology like domain family A member 1)
- CES1 (carboxylesterase 1)
- GAPDH (glyceraldehyde-3-phosphate dehydrogenase)
- ASPH (aspartate beta-hydroxylase)
- MKI67 (marker of proliferation Ki-67)
- HSP90B1 (heat shock protein 90 beta family member 1)
- PATJ (PATJ crumbs cell polarity complex component)
- BRWD1 (bromodomain and WD repeat domain containing 1)
- GCLC (glutamate-cysteine ligase catalytic subunit)
- AGO2 (argonaute RISC catalytic component 2)
- ERRFI1 (ERBB receptor feedback inhibitor 1)
- CD55 (CD55 molecule (Cromer blood group))
- P4HB (prolyl 4-hydroxylase subunit beta)
- SRGAP1 (SLIT-ROBO Rho GTPase activating protein 1)
- LOC112694756 (uncharaterized LOC112694756)
- PKM (pyruvate kinase M1/2)
- ZC3H11A (zinc finger CCCH-type containing 11A)
- DOCK5 (dedicator of cytokinesis 5)
- SCEL (sciellin)
- OSMR (oncostatin M receptor)
- KMT2A (lysine methyltransferase 2A)
- GPRC5A (G protein-coupled receptor class C group 5 member A)
- BIRC6 (baculoviral IAP repeat containing 6)
- TES (testin LIM domain protein)
- CBL (Cbl proto-oncogene)
- MGST1 (microsomal glutathione S-transferase 1)
- NBEAL1 (neurobeachin like 1)
- SLC38A2 (solute carrier family 38 member 2)
- GOLGB1 (golgin B1)
- CAV1 (caveolin 1)
- NGLY1 (N-glycanase 1)
- SOS1 (SOS Ras/Rac guanine nucleotide exchange factor 1)
- TAOK1 (TAO kinase 1)
- LAMA4 (laminin subunit alpha 4)
- SEMA3C (semaphorin 3C)
- ASH1L (ASH1 like histone lysine methyltransferase)
- PABPC1 (poly(A) binding protein cytoplasmic 1)
- TMEM165 (transmembrane protein 165)
- CANX (calnexin)
- TMTC2 (transmembrane O-mannosyltransferase targeting cadherins 2)
- SLC9D1 (solute carrier family 9 member D1)
- RBPJ (recombination signal binding protein for immunoglobulin kappa J region)
- TBC1D22A (TBC1 domain family member 22A)
- ATP1B1 (ATPase Na+/K+ transporting subunit beta 1)
- LRBA (LPS responsive beige-like anchor protein)
- LGALS12 (galectin 12)
- RAPGEF2 (Rap guanine nucleotide exchange factor 2)
- HDLBP (high density lipoprotein binding protein)
- ANKHD1 (ankyrin repeat and KH domain containing 1)
- PTGS2 (prostaglandin-endoperoxide synthase 2)
- VPS13B (vacuolar protein sorting 13 homolog B)
- STC1 (stanniocalcin 1)
- ANKRD17 (ankyrin repeat domain 17)
- MYO1B (myosin IB)
- NABP1 (nucleic acid binding protein 1)
- YWHAZ (tyrosine 3-monooxygenase/tryptophan 5-monooxygenase activation protein zeta)
- MBD5 (methyl-CpG binding domain protein 5)
- HYOU1 (hypoxia up-regulated 1)
- MORF4L2 (mortality factor 4 like 2)
- SCLT1 (sodium channel and clathrin linker 1)
- EXOC6B (exocyst complex component 6B)
- ARL6IP1 (ARL6 interacting reticulophagy regulator 1)
- BNIP3L (BCL2 interacting protein 3 like)
- ZNF609 (zinc finger protein 609)
- LDHA (lactate dehydrogenase A)
- SON (SON DNA and RNA binding protein)
- DNAJC3 (DnaJ heat shock protein family (Hsp40) member C3)
- ARIH1 (ariadne RBR E3 ubiquitin protein ligase 1)
- BPTF (bromodomain PHD finger transcription factor)
- SLC7A11 (solute carrier family 7 member 11)
- MIDEAS (mitotic deacetylase associated SANT domain protein)
- BRWD3 (bromodomain and WD repeat domain containing 3)
- FRYL (FRY like transcription coactivator)
- PDIA3 (protein disulfide isomerase family A member 3)
- AKR1C1 (aldo-keto reductase family 1 member C1)
- MAML3 (mastermind like transcriptional coactivator 3)
- CCNI (cyclin I)
- MIB1 (MIB E3 ubiquitin protein ligase 1)
- LPCAT2 (lysophosphatidylcholine acyltransferase 2)
- EGLN3 (egl-9 family hypoxia inducible factor 3)
- ETS1 (ETS proto-oncogene 1, transcription factor)
- FRY (FRY microtubule binding protein)
- OGA (O-GlcNAcase)
- TSC22D2 (TSC22 domain family member 2)
- CTNNA1 (catenin alpha 1)
- LRP12 (LDL receptor related protein 12)
- CENPF (centromere protein F)
- PER2 (period circadian regulator 2)
- MRPS6 (mitochondrial ribosomal protein S6)
- RIOK3 (RIO kinase 3)
- ABLIM1 (actin binding LIM protein 1)
- RALGAPA1 (Ral GTPase activating protein catalytic subunit alpha 1)
- ADAM32 (ADAM metallopeptidase domain 32)
- RALGAPA2 (Ral GTPase activating protein catalytic subunit alpha 2)
- ACTR2 (actin related protein 2)
- RUNX1 (RUNX family transcription factor 1)
